# Clotrimazole_HS-578T

Organism: Homo sapiens
Source: Harmonizome dataset Tahoe Therapeutics Tahoe 100M Perturbation Atlas
Set type: drug perturbation
Association: gene-drug perturbation associations by differential expression of gene following drug perturbation
Measurement: gene expression by RNA-seq

Clotrimazole perturbation in HS-578T cell line (Tahoe Therapeutics)

Increased expression (100):
- SERPINE1 (serpin family E member 1)
- MT2A (metallothionein 2A)
- FN1 (fibronectin 1)
- MYH9 (myosin heavy chain 9)
- VEGFA (vascular endothelial growth factor A)
- TFPI (tissue factor pathway inhibitor)
- NAV2 (neuron navigator 2)
- B2M (beta-2-microglobulin)
- HDAC9 (histone deacetylase 9)
- HMGA2 (high mobility group AT-hook 2)
- SMAD3 (SMAD family member 3)
- CADM1 (cell adhesion molecule 1)
- PLEC (plectin)
- NRIP1 (nuclear receptor interacting protein 1)
- RASA2 (RAS p21 protein activator 2)
- PRELID2 (PRELI domain containing 2)
- AKAP12 (A-kinase anchoring protein 12)
- PARP14 (poly(ADP-ribose) polymerase family member 14)
- HSP90AB1 (heat shock protein 90 alpha family class B member 1)
- DST (dystonin)
- WSB1 (WD repeat and SOCS box containing 1)
- FTL (ferritin light chain)
- VMP1 (vacuole membrane protein 1)
- WWTR1 (WW domain containing transcription regulator 1)
- RBM39 (RNA binding motif protein 39)
- HYCC1 (hyccin PI4KA lipid kinase complex subunit 1)
- QKI (QKI, KH domain containing RNA binding)
- ITGA2 (integrin subunit alpha 2)
- STAT1 (signal transducer and activator of transcription 1)
- SPAG9 (sperm associated antigen 9)
- RBMS3 (RNA binding motif single stranded interacting protein 3)
- TOP2A (DNA topoisomerase II alpha)
- EPS8 (EGFR pathway substrate 8, signaling adaptor)
- RPS12 (ribosomal protein S12)
- PKM (pyruvate kinase M1/2)
- UBE2E2 (ubiquitin conjugating enzyme E2 E2)
- ZFAND3 (zinc finger AN1-type containing 3)
- RPL37A (ribosomal protein L37a)
- FER (FER tyrosine kinase)
- TNFRSF10B (TNF receptor superfamily member 10b)
- ANTXR2 (ANTXR cell adhesion molecule 2)
- PTPRJ (protein tyrosine phosphatase receptor type J)
- LHFPL2 (LHFPL tetraspan subfamily member 2)
- TPR (translocated promoter region, nuclear basket protein)
- CAMTA1 (calmodulin binding transcription activator 1)
- SP100 (SP100 nuclear body protein)
- RPL31 (ribosomal protein L31)
- CTNND1 (catenin delta 1)
- SPTBN1 (spectrin beta, non-erythrocytic 1)
- MAP4K4 (mitogen-activated protein kinase kinase kinase kinase 4)
- ADAM9 (ADAM metallopeptidase domain 9)
- RIGI (RNA sensor RIG-I)
- SLC4A7 (solute carrier family 4 member 7)
- SPOCK1 (SPARC (osteonectin), cwcv and kazal like domains proteoglycan 1)
- GRB10 (growth factor receptor bound protein 10)
- RAB7A (RAB7A, member RAS oncogene family)
- AFAP1 (actin filament associated protein 1)
- PPP2R2A (protein phosphatase 2 regulatory subunit Balpha)
- PIEZO2 (piezo type mechanosensitive ion channel component 2)
- MBNL1 (muscleblind like splicing regulator 1)
- RPS19 (ribosomal protein S19)
- TRIP12 (thyroid hormone receptor interactor 12)
- TM4SF1 (transmembrane 4 L six family member 1)
- ARHGAP29 (Rho GTPase activating protein 29)
- PDE8A (phosphodiesterase 8A)
- PAPPA (pappalysin 1)
- CTBP2 (C-terminal binding protein 2)
- DLG1 (discs large MAGUK scaffold protein 1)
- NFE2L1 (NFE2 like bZIP transcription factor 1)
- MYOF (myoferlin)
- MED13L (mediator complex subunit 13L)
- RPLP2 (ribosomal protein lateral stalk subunit P2)
- ELL2 (elongation factor for RNA polymerase II 2)
- MT1X (metallothionein 1X)
- SKP1 (S-phase kinase associated protein 1)
- UBE2H (ubiquitin conjugating enzyme E2 H)
- ADAMTS6 (ADAM metallopeptidase with thrombospondin type 1 motif 6)
- PSME4 (proteasome activator subunit 4)
- ATXN1 (ataxin 1)
- MSN (moesin)
- FBXO32 (F-box protein 32)
- HIVEP2 (HIVEP zinc finger 2)
- ANXA2 (annexin A2)
- MYO1E (myosin IE)
- DSPP (dentin sialophosphoprotein)
- PPP1R18 (protein phosphatase 1 regulatory subunit 18)
- RPL12 (ribosomal protein L12)
- DYNC1H1 (dynein cytoplasmic 1 heavy chain 1)
- SPSB1 (splA/ryanodine receptor domain and SOCS box containing 1)
- TNIP1 (TNFAIP3 interacting protein 1)
- NRP2 (neuropilin 2)
- RAI14 (retinoic acid induced 14)
- ANXA5 (annexin A5)
- ZNF292 (zinc finger protein 292)
- BCAR3 (BCAR3 adaptor protein, NSP family member)
- TPST1 (tyrosylprotein sulfotransferase 1)
- EIF4A2 (eukaryotic translation initiation factor 4A2)
- ERBIN (erbb2 interacting protein)
- NFAT5 (nuclear factor of activated T cells 5)
- OGA (O-GlcNAcase)

Decreased expression (100):
- COL1A1 (collagen type I alpha 1 chain)
- COL1A2 (collagen type I alpha 2 chain)
- IGFBP3 (insulin like growth factor binding protein 3)
- VIM (vimentin)
- HSP90B1 (heat shock protein 90 beta family member 1)
- NDRG1 (N-myc downstream regulated 1)
- HSPA5 (heat shock protein family A (Hsp70) member 5)
- FBN1 (fibrillin 1)
- F3 (coagulation factor III, tissue factor)
- P4HB (prolyl 4-hydroxylase subunit beta)
- STC1 (stanniocalcin 1)
- TGFBI (transforming growth factor beta induced)
- COL5A1 (collagen type V alpha 1 chain)
- PSD3 (pleckstrin and Sec7 domain containing 3)
- TRPS1 (transcriptional repressor GATA binding 1)
- ZBTB20 (zinc finger and BTB domain containing 20)
- DPYD (dihydropyrimidine dehydrogenase)
- CXCL8 (C-X-C motif chemokine ligand 8)
- PFKFB4 (6-phosphofructo-2-kinase/fructose-2,6-biphosphatase 4)
- PLOD2 (procollagen-lysine,2-oxoglutarate 5-dioxygenase 2)
- ABCA1 (ATP binding cassette subfamily A member 1)
- SEMA5A (semaphorin 5A)
- DPYSL2 (dihydropyrimidinase like 2)
- CDH13 (cadherin 13)
- TPM4 (tropomyosin 4)
- COL7A1 (collagen type VII alpha 1 chain)
- NAMPT (nicotinamide phosphoribosyltransferase)
- GBE1 (1,4-alpha-glucan branching enzyme 1)
- LIMS1 (LIM zinc finger domain containing 1)
- SERPINE2 (serpin family E member 2)
- CALR (calreticulin)
- PDE4D (phosphodiesterase 4D)
- SPARC (secreted protein acidic and cysteine rich)
- PDE10A (phosphodiesterase 10A)
- CANX (calnexin)
- SGIP1 (SH3GL interacting endocytic adaptor 1)
- S100A6 (S100 calcium binding protein A6)
- PHLDA1 (pleckstrin homology like domain family A member 1)
- SLC5A3 (solute carrier family 5 member 3)
- COL6A2 (collagen type VI alpha 2 chain)
- TMEM158 (transmembrane protein 158)
- GAPDH (glyceraldehyde-3-phosphate dehydrogenase)
- ASAP1 (ArfGAP with SH3 domain, ankyrin repeat and PH domain 1)
- IL6 (interleukin 6)
- TAGLN2 (transgelin 2)
- SLC24A3 (solute carrier family 24 member 3)
- ARL4C (ARF like GTPase 4C)
- TMSB10 (thymosin beta 10)
- FOXP1 (forkhead box P1)
- PRKCA (protein kinase C alpha)
- LOX (lysyl oxidase)
- ZMYND8 (zinc finger MYND-type containing 8)
- FNDC3B (fibronectin type III domain containing 3B)
- FKBP10 (FKBP prolyl isomerase 10)
- MMP3 (matrix metallopeptidase 3)
- CALU (calumenin)
- ABI3BP (ABI family member 3 binding protein)
- MTDH (metadherin)
- CALD1 (caldesmon 1)
- SORBS2 (sorbin and SH3 domain containing 2)
- LMAN1 (lectin, mannose binding 1)
- COL5A2 (collagen type V alpha 2 chain)
- UST (uronyl 2-sulfotransferase)
- ERRFI1 (ERBB receptor feedback inhibitor 1)
- CA12 (carbonic anhydrase 12)
- OSMR (oncostatin M receptor)
- LOC112694756 (uncharaterized LOC112694756)
- COL6A1 (collagen type VI alpha 1 chain)
- GNAS (GNAS complex locus)
- CNTN5 (contactin 5)
- LGALS1 (galectin 1)
- TRAM1 (translocation associated membrane protein 1)
- ARFGAP3 (ARF GTPase activating protein 3)
- MRPS6 (mitochondrial ribosomal protein S6)
- PDE3A (phosphodiesterase 3A)
- COL6A3 (collagen type VI alpha 3 chain)
- ADAM12 (ADAM metallopeptidase domain 12)
- LMO4 (LIM domain only 4)
- TMEM165 (transmembrane protein 165)
- OXR1 (oxidation resistance 1)
- LY6E (lymphocyte antigen 6 family member E)
- ACTG1 (actin gamma 1)
- ANXA1 (annexin A1)
- LGALS3 (galectin 3)
- MYADM (myeloid associated differentiation marker)
- ITGBL1 (integrin subunit beta like 1)
- RPL30 (ribosomal protein L30)
- AGAP1 (ArfGAP with GTPase domain, ankyrin repeat and PH domain 1)
- RUNX1 (RUNX family transcription factor 1)
- EFNA5 (ephrin A5)
- PALM2AKAP2 (PALM2 and AKAP2 fusion)
- TPM1 (tropomyosin 1)
- PDIA3 (protein disulfide isomerase family A member 3)
- COL3A1 (collagen type III alpha 1 chain)
- TMEM45A (transmembrane protein 45A)
- AFF3 (ALF transcription elongation factor 3)
- TIMP3 (TIMP metallopeptidase inhibitor 3)
- GLIS3 (GLIS family zinc finger 3)
- DPYSL3 (dihydropyrimidinase like 3)
- PRRX1 (paired related homeobox 1)
